Silenced gene: ATXN2L
Species: Homo sapiens
Database: CM4AI KOLF21J CRISPRi Gene Perturbation Atlas, Harmonizome

Up-regulated genes (212):
PCDHB6, ATP6V0A4, IGHMBP2, TP53INP2, TTC9B, PHOX2A, TMEM215, EIF3E, TAL2, SMPD1, TNIP1, SLC7A9, MUC16, GPR75, CLEC4A, SDR42E2, SDSL, IZUMO3, MMS22L, GCNA, OR56B2, QRICH1, PDCD1, DNAI7, NDUFB1,
HCRT, DYNAP, DCST1, TMEM100, GNAZ, SCAND3, PECAM1, HOXB3, MPIG6B, DCDC1, FGF16, UTS2B, PARP15, FAM222A, TFEC, SLC22A14, CST1, GPR151, FOXK2, ELF5, GALNT11, ADAM29, ALDH3B1, UBE3D, WNT4,
P2RX3, S100Z, TMEM204, SERPINB4, CLPS, DMRT2, COPZ2, AVPR1A, DLST, PHF10, IL40, PTGDR, RPS25, ZC3H11D, C9orf50, ZNF804A, CDKN2A, RORC, TEX36, POP7, RAB6D, F2RL2, ZNF626, HHEX, LRRN4CL,
CD14, TENT5D, FOLR1, MAP3K19, OR13A1, DDC, SLC11A1, GPR22, CEBPA, CFHR3, RNASE6, NRSN1, NPIPB8, BTK, DBNDD1, CDC20B, CSRNP3, STK10, RPS27, CCNA1, MS4A1, ANKRD23, ZBTB41, ACTL10, COL11A2,
MAGEC3, FAM153A, CASP7, CLDN22, PRG4, GNRHR, LSMEM2, NKX6-2, CNTFR, RERGL, CYP3A43, LHX2, GABRD, GSK3A, MT2A, NAPSA, NPAP1, HEPN1, PNMA6F, MINAR2, EPHA5, HMX1, WNT16, ASCL2, TMEM243,
PRR4, IRAG2, CD8B, LOC124906892, PIWIL3, PVRIG, ADPRHL1, HGD, F3, DNAAF19, NFIX, HKDC1, MTPN, DEFB131B, OTOGL, NYAP2, MAP1LC3B, GPR55, SPATA9, IL12A, FOXA1, EVPL, DRD3, ANO3, SPDYC,
KYNU, AAGAB, CEP128, FAM81B, TTC16, DLX5, AZU1, STRA8, MRPL21, LORICRIN, SIX2, NEURL2, GALNTL5, SIPA1L1, STEAP1, ADAM33, AIFM3, IRGM, KRT86, CLEC4D, SNAI2, CCDC38, TREX2, ASB15, MCHR1,
KCNJ2, FKBP1C, HTRA4, MAP1LC3C, ZMYND12, TAFA3, AKNAD1, RPS19, PTGS1, XCL1, LRTM2, OOSP1, CLCNKB, LAMTOR4, CD38, AMN, MYO1G, SLC31A2, LRRC56, HTD2, ADGRG3, ROM1, ARX, GABRA4, CDX2,
CSAG3, SCRT2, COL6A5, NIPAL4, GPR26, TMEM131L, APOBEC4, PLSCR5, CFB, ZNF70, NPIPB9, GOLGA8J
